Suppression Asthmatic Zona Pellucida GSE98513 1
Mus musculus, Enrichr library RNAseq Automatic GEO Signatures Mouse

Study: GSE98513
Set type: genes differentially expressed between conditions of a GEO RNA-seq study

Up-regulated or higher (250):
H2-Ab1, Wdr45b, Atp5mc1, Zfp683, Shld1, Mast3, BC048546, Lrrn4, Zbp1, Arhgef26, H2-T23, Rpl22l1, Tprkb, Gorasp1, Gm15710, Gatd3a, Ifitm3, Vmn1r61, H2-D1, Irgm2, Kpna2rt, Crip1, Gm6345, Cphx1, H2-T22,
Gpx6, Tfap4, Rnf181, H2-Eb1, Tgtp1, Adhfe1, Mcm10, Lcn2, 2200002D01Rik, Hsd3b3, Nbl1, Rapgefl1, Fxyd7, Gm6493, Apoh, Gm4841, Psme2b, Ifi47, Exosc5, Alas1, Depp1, Cenpm, Rtp4, Gm15185, Slc17a4,
CH25-588N10.2, Gbp8, Gamt, Dcxr, Ticam1, Psme2, Sult1a1, Immp2l, Ogfrl1, Rspo1, BC089597, Akr1d1, H2-Q4, Lrtm1, Iigp1, Apol7c, Aldh1b1, Ap2m1-ps, Gm4609, BC024139, Ptpn22, Igtp, Vmn2r55, Cxcr3, Adam12,
H2-Q6, Ip6k2, Saa3, Tlcd1, Ifi35, Steap4, Uqcr11, Eif4ebp3, B3gnt8, Acss2, BC023105, HIST1H2AP, Scp2-ps2, H2-Q7, Adgrg5, Ly6e, Nanp, Hhex, Cacnb3, Tagap1, Rgs3, Rpl37rt, Gm7334, Syce2, Gm9776,
Apol9b, Gm4956, Clec2d, Cyp2c53-ps, Usp18, Snai2, Pou2af2, Tmsb10, Rnf31, Erg28, Chac1, Rpp38, Rpl36a-ps2, Fdx1, Phyhd1, Ipcef1, Rarres2, Gm9978, GM28048, Tff1, Pfkfb1, Gm14822, Pnpla5, Scand1, Xbp1,
Rsrp1, Eps8l1, Rpl12, Erdr1x, Mien1, Ca9, Bola3, Gbp3, Chlsn, Tstd1, Hs3st4, Mad2l1bp, Stap2, Nme6, Gm3336, Acbd4, Psmb8, Fdps, S100a6, Ly6c2, Gm29216, Cxcl9, BC025446, Slc15a2, Cd2,
Zfp773, Saa2, Txk, Fabp5, Catsper2, Psmb9, Gm4962, Zfp36, Fcgbp, Tap1, Hes7, Nat8f1, Myl7, Psmb10, Chrna4, Gm43302, Hpx, Orm3, Ushbp1, Ltb, Clic5, Irf2, Uba7, Bbs12, Fkbp11,
Stac2, Gnat1, Fmr1nb, Gm7652, Lpin1, Gbp4, Atp6v0d2, Vamp5, Teddm2, Slc39a14, Adgrd1, Gbp10, Slc43a1, Orm2, Orm1, Blm, Camk2b, Stat1, Ccdc59, Aopep, Ttc36, Grip2, Psenen-ps, Podnl1, Far2,
Them7, Gosr2, Col8a2, Msln, Cckar, Cxcl1, Gbp11, Coro2a, Ccdc24, F10, H2-K1, Apol10b, Enah, Tmem205, Cyp2c54, Zbtb45, Pxmp2, Gm3200, Miip, Banp, Urad, Cyp1a2, Ccl9, Gm21748, Mrpl27,
Hsbp1l1, Gm8494, Fdft1, Saa1, Rps12, Sdhb, Cyp2c55, Calhm6, Pdzk1ip1, Mvd, Gvin1, Ca5a, Gdf15, Gm12250, Dmbt1, Ly6a, Bloc1s1, Gm12960, Gbp7, Slpi, Cacng4, GM21860, Tmprss4, Adam11, Ubc

Down-regulated or lower (250):
Megf8, Slc22a5, Mup20, Sprtn, Gm6741, Retsat, Axin2, Trim25, Atf3, Atxn7l3, Cacng7, Zfx, Spen, Sort1, Gm12941, Hipk2, Trim37, Catspere2, Snx18, Psme4, Ctif, Camsap2, Sntb1, Gm28036, Ugt2b35,
Nr4a1, Cyp4a31, Gm2673, Fbxo30, Sesn2, 1110002E22Rik, Gm15452, Fbxl22, Fam13b, Atp2c1, Aox1, Cmtm4, Golm2, Fam209, Dnmbp, Cyb561, Fosl2, Irs1, Kifap3, Sik1, Prmt2ip, Plekhb1, Tbx3, Camk4, Irs2,
G0s2, Gm7599, Magi1, Serinc2, Tat, Maoa, Abcb4, Zfand5, Npat, Rgs1, Fem1b, Pdp2, Slco2a1, Zbtb18, Ccn1, Nek2, Slc25a25, Prox1, Cyb5r2, Syt3, Ark2n, Ptpn4, Hspa1b, Map3k13, Ubap1l,
Slc25a22, Eif4a-ps4, Tln2, Pcdhb17, Tlcd4, Usf3, Cabyr, Gm6136, Arl4a, Zfp982, G6pc2, Kdm6b, Spata3, Slc38a2, Skil, Zswim4, Ces1d, Tpte, Rab30, Peg10, Mfsd6, Slc12a2, Rnf125, Kpna1, Fhdc1,
Sebox, Sp3, Acad11, Clcn3, Lrrc58, Mmd, Ro60, Zswim3, Klf3, Hdc, Pitpnm1, Efna1, Fzd7, Rhox4c, Dlc1, Cpt1b, Zfp574, Cxadr, Fbf1, Mef2d, Dyrk2, Elf5, Sirt1, Rel, Klhl11,
Pdk4, Tmem158, Dennd4a, Hectd1, Klf10, Btbd19, Cntf, 1700102P08Rik, Arl2bp, Tgoln1, Zmynd10, Lnx2, Mastl, Tab2, Mfhas1, Pkdrej, Mup6, Phlpp2, Dusp6, Zbtb10, Gclc, Shank2, Trp53inp1, Med12l, Dusp1,
Nap1l1, Crot, Ccdc74a, Zkscan1, Fos, Tsc22d2, Dio1, Meox1, Gm15280, G6pc1, Enpp3, Dusp5, Fzd5, Gse1, Lcor, Cpeb4, Mybl1, Id2, Ddi2, AC139131.1, Gm13378, Kpna2, Jun, Klrg2, Slain2,
Agtpbp1, Epha2, Il22ra1, Rps3a2, Smad7, 1700030J22Rik, Vcl, Notch1, Gdf9, Dpp8, Il1b, Kcnrg, Cspg5, Amotl2, Tmem64, Dlec1, Ahctf1, Gm5537, Dusp8, Nr4a2, Hspa1a, Zfp1009, Unc13b, Jmy, Gm17137,
Klhdc10, Sos1, Klf11, Ranbp10, Chrna2, Gnrh1, Zfp367, B3gnt2, Fst, Nrip1, Slc6a8, Hsdl2, Pi4k2b, C1ql4, Arhgef18, Rnf227, Alg10, Gm20695, Zc3hav1l, Gm8203, Spata2, Gm38303, Abcd3, Plk2, Tmem267,
Gata6, Tob1, Csad, Igfbp1, Camk2n2, Dync2h1, Trappc8, Crat, Lrp12, Stac3, Acsl1, Rdh18-ps, Ankrd50, Brd2, Slc30a3, Nfe2l3, Ephx1, Gm18180, Zbtb35, Ppp1r3c, Zmym1, Arhgef10l, Dcaf7, Pdzd8, Irak2
